CPC020 A549 6H-budesonide-10.0
Homo sapiens, Enrichr library LINCS L1000 Chem Pert

Set type: genes differentially expressed after treatment with a drug or compound
Resource: https://clue.io/

Up-regulated or higher (74):
AURKA, ZWINT, BUB1, RASGRF1, CRTAP, GNG5, IL1R1, BEX4, CORIN, CSF2RA, CCDC144A, LAP3, ACBD3, IDH2, NET1, CASP6, ADA, ARID5B, SIRT3, IGHM, ADAM28, MOG, DRD1, CCDC59, BCL6,
ABI2, NPRL3, IL27RA, CD40, ABCD3, P2RY13, CREBBP, COG7, BTBD2, ADH5, CCNB2, CACNG5, SCYL3, FBLN2, IGFBP1, PPP6R1, NOP14-AS1, TRIM13, GHRHR, COLGALT2, CENPS, C11orf71, CACNG4, RUVBL1, ITGB1BP1,
FRZB, DDX31, HLA-F-AS1, CATSPERG, PTPN12, CTSE, NTRK2, ARFIP1, SMYD3, PRCP, ARID4B, ZNF451, NOLC1, KDM4C, NR4A3, ADRB3, ATXN10, SLC5A6, ITIH4, LGI1, ZC3H7B, MPC1, ATP5PF, HS3ST3A1

Down-regulated or lower (64):
- ABHD6 (abhydrolase domain containing 6, acylglycerol lipase)
- ACO2 (aconitase 2)
- ACTC1 (actin alpha cardiac muscle 1)
- ACTN2 (actinin alpha 2)
- ADCK2 (aarF domain containing kinase 2)
- AGPAT4 (1-acylglycerol-3-phosphate O-acyltransferase 4)
- AKT1 (AKT serine/threonine kinase 1)
- ALDH18A1 (aldehyde dehydrogenase 18 family member A1)
- ANO1 (anoctamin 1)
- AP3S2 (adaptor related protein complex 3 subunit sigma 2)
- APP (amyloid beta precursor protein)
- ARHGAP35 (Rho GTPase activating protein 35)
- ATAD2 (ATPase family AAA domain containing 2)
- ATP2A3 (ATPase sarcoplasmic/endoplasmic reticulum Ca2+ transporting 3)
- BAHD1 (bromo adjacent homology domain containing 1)
- BRD3OS (BRD3 opposite strand)
- C6orf62 (chromosome 6 open reading frame 62)
- CACNA1I (calcium voltage-gated channel subunit alpha1 I)
- CARMIL1 (capping protein regulator and myosin 1 linker 1)
- CCND3 (cyclin D3)
- CD55 (CD55 molecule (Cromer blood group))
- CDHR1 (cadherin related family member 1)
- CDKN2D (cyclin dependent kinase inhibitor 2D)
- CLEC11A (C-type lectin domain containing 11A)
- CNOT4 (CCR4-NOT transcription complex subunit 4)
- CRB1 (crumbs cell polarity complex component 1)
- CYP3A43 (cytochrome P450 family 3 subfamily A member 43)
- DAP (death associated protein)
- DNAL4 (dynein axonemal light chain 4)
- DOCK6 (dedicator of cytokinesis 6)
- DPF2 (double PHD fingers 2)
- EHD1 (EH domain containing 1)
- EIF1AX (eukaryotic translation initiation factor 1A X-linked)
- ELOVL6 (ELOVL fatty acid elongase 6)
- ERBB3 (erb-b2 receptor tyrosine kinase 3)
- FAM149A (family with sequence similarity 149 member A)
- FAM149B1 (family with sequence similarity 149 member B1)
- FDFT1 (farnesyl-diphosphate farnesyltransferase 1)
- GABRA4 (gamma-aminobutyric acid type A receptor subunit alpha4)
- GDPD5 (glycerophosphodiester phosphodiesterase domain containing 5)
- GNA11 (G protein subunit alpha 11)
- HUS1 (HUS1 checkpoint clamp component)
- ITGB5 (integrin subunit beta 5)
- KCNJ12 (potassium inwardly rectifying channel subfamily J member 12)
- LAX1 (lymphocyte transmembrane adaptor 1)
- LHCGR (luteinizing hormone/choriogonadotropin receptor)
- LIG3 (DNA ligase 3)
- MARS1 (methionyl-tRNA synthetase 1)
- NALF2 (NALCN channel auxiliary factor 2)
- NPR2 (natriuretic peptide receptor 2)
- OGT (O-linked N-acetylglucosamine (GlcNAc) transferase)
- PGGT1B (protein geranylgeranyltransferase type I subunit beta)
- PPP2R5D (protein phosphatase 2 regulatory subunit B'delta)
- PXN (paxillin)
- SGF29 (SAGA complex associated factor 29)
- SH3BP5 (SH3 domain binding protein 5)
- SHB (SH2 domain containing adaptor protein B)
- SLC29A1 (solute carrier family 29 member 1 (Augustine blood group))
- TM2D3 (TM2 domain containing 3)
- TOR1A (torsin family 1 member A)
- TRMT5 (tRNA methyltransferase 5)
- TSPAN4 (tetraspanin 4)
- TUBB6 (tubulin beta 6 class V)
- XBP1 (X-box binding protein 1)
